# GSE199606 5 V 7 RICIN MOUSE

Organism: Mus musculus
Source: Enrichr library RummaGEO DrugPerturbations 2025
Set type: genes differentially expressed after treatment with a drug or compound
Resource: https://rummageo.com/

Up-regulated or higher (327):
Abtb1, Acaa2, Acly, Acss2, Acy3, Adcyap1, Adgrl4, Aga, Ahr, Aldh9a1, Amer1, Ankrd50, Ankzf1, Anpep, Ap3m2, Apeh, Apmap, Arel1, Arhgef38, Arid2, Arl5a, Arl6ip1, Arsk, As3mt, Asb13,
Aspscr1, Atg13, Atm, Atraid, Atxn7l3b, Azin2, B4gat1, Bcl9, Bdh2, Birc6, Birc7, Bltp1, Brd3, Brwd3, Bsdc1, Btla, Cacnb1, Capn10, Card6, Cbx5, Cbx8, Cc2d2b, Ccdc82, Ccdc85a, Ccni,
Cdc23, Cdc42ep3, Cdkl5, Cdkn1b, Chmp1b, Chpf2, Clasp2, Clcn4, Coa5, Cped1, Cracr2a, Creg1, Crlf1, Crlf3, Csnk1g2, Cyb5d1, Cyb5rl, Cyp39a1, Cyp4v3, Dazap2, Dbt, Dcaf11, Dcp1b, Ddrgk1, Ddx6,
Dhrs7, Dipk2b, Dixdc1, Dnah11, Dnajc14, Dyrk2, Edem3, Efcab14, Ehd4, Elk4, Eme2, Eps15, Etv1, Exoc3l, Ext2, Fam20b, Fam32a, Fam3c, Fbln5, Fcsk, Fgd6, Fgfr2, Fhip2a, Fibin, Foxn3,
Foxo4, Foxp1, Fsd2, Ftcd, Fzd7, Fzd8, Galnt4, Ganab, Gatd3a, Gcdh, Glg1, Gnb4, Gng11, Gpam, Gpbp1l1, Gpr155, Gprin3, Grk3, Gzf1, H6pd, Hacd3, Hdac8, Hint3, Hmgcs1, Hsd17b4,
Hsdl1, Idh3g, Il34, Ilf2, Inpp4a, Inpp5e, Inpp5k, Insig1, Irs1, Itgb5, Itm2c, Kat2b, Kcnip2, Kcnq1, Keap1, Khnyn, Klc3, Klc4, Klhdc8b, Lamp1, Ldah, Lin52, Lpar3, Lratd2, Lrch4,
Lrpap1, Lrrc31, Lysmd1, Maf1, Map3k1, Map3k2, Marchf2, Marveld2, Matn4, Mbnl1, Mcrip1, Megf8, Mfge8, Mindy2, Mllt6, Mgat1, Msi2, Myct1, Myl12b, Nemp2, Nfe2l1, Nmur1, Npw, Nr1h2, Nr2c2,
Nrde2, Nuak1, Nudcd3, Nxpe3, Ormdl3, Os9, Osbpl2, Oxa1l, P3h2, Pcdh12, Pcdh17, Pcdh18, Pcdhga11, Pcyt1a, Pdp1, Pdxk, Pdzk1ip1, Peli3, Pex10, Pex19, Pgap4, Phactr2, Phf1, Phka1, Phkb,
Pik3r2, Pknox2, Plekhb1, Plxdc1, Polr3gl, Pou2f1, Pou6f1, Ppa2, Ppp1r3c, Pptc7, Prickle1, Prkch, Prkd2, Prob1, Pskh1, Ptch1, Ptprm, Pura, Rab11b, Rab5b, Ramac, Ramp1, Ranbp6, Rasal2, Rassf7,
Rbl2, Rc3h1, Reep5, Rhebl1, Ric8a, Rnf167, Rnft1, Rtl6, Samd10, Saraf, Sc5d, Scarb2, Sdf4, Sel1l, Setd3, Setd7, Setx, Shprh, Sike1, Slc12a6, Slc16a7, Slc1a5, Slc39a9, Slc60a1, Slc6a9,
Sltm, Smad6, Smarcd1, Smim10l1, Smpdl3a, Snn, Sorbs1, Sord, Sp1, Sp4, Spart, Specc1l, Spop, Srr, Ss18, St3gal6, St6galnac5, Stard3, Stradb, Stx7, Sycp3, Syp, Tacc1, Taok2, Tbc1d22a,
Tbc1d30, Tef, Tet1, Tet3, Thbs3, Thtpa, Tlcd5, Tm2d2, Tm9sf1, Tm9sf3, Tmbim6, Tmem163, Tnrc6b, Tnrc6c, Tns3, Tor3a, Tor4a, Traf3ip2, Trpm6, Ttbk2, Tubgcp3, Tusc2, Ube4a, Ubxn7, Uhmk1,
Ulk3, Unkl, Usf2, Usp20, Vamp8, Vegfb, Vezt, Vps39, Wdr5b, Wdr6, Wif1, Wrn, Xpc, Xrn1, Xylt2, Zbtb14, Zbtb20, Zfand1, Zfp148, Zfp503, Zfp526, Zfp770, Zfyve27, Zmym2, ZNF248,
ZNF646, Zyg11b

Down-regulated or lower (528):
Fbxo28, Stil, Prkab2, Rpl12, Cox7b, Phb2, Kdm5c, Tank, Rsrc2, Ddx52, Rad51, Cnbp, Mboat1, Rufy1, Mst1r, Akt1s1, Nuak2, Polk, Rexo2, Jpt2, Ears2, Cry1, Rabggtb, Cebpz, Alg3,
Ect2, Bmal1, Senp6, Zfp655, Hmmr, Nfil3, Zc3h6, Garin4, Pals2, Cdc73, Papss2, Cuedc1, Zhx2, Csf1, Naif1, Cebpb, Prr16, Psd, Snrpg, Psrc1, Aen, Hspa5, Nsfl1c, Snrpd1, Rad23b,
Oip5, S100a6, ZNF623, Cops2, Lpcat4, Cox5b, Loxl1, Jund, Trp53, Kctd5, Pspc1, Dtl, Slc25a25, E2f7, Ccng1, Ckap2l, Agbl3, Tardbp, Cyp7b1, Nrg1, Madcam1, Zfx, Neto2, Wnt11, Mark2,
Rin1, Syt8, Foxh1, Phf7, Pabpc4, Utp14a, Naf1, Krr1, Insyn1, Ints6, Lmna, Csrnp1, Cks2, Trmt10c, Ppp1r11, Pole4, Akirin2, Slc41a2, LOC124904660, Nucleolin, Rev1, Brix1, Srfbp1, Pglyrp2, Prpf38a,
Cnot4, Plk4, Spc24, Bcar1, Igsf9, Noc3l, Mphosph10, Cyld, Rbbp8, Arl9, Igf2r, Zfat, Cdc5l, Bloc1s2, Spag5, Tatdn1, Ccer2, Cdkl3, Nwd2, Grxcr2, Mrps18b, Dnaaf5, Tk1, Pcsk2, Mrpl38,
Kpna2, Eed, Dcaf10, Cks1b, Uchl5, Tsen54, Nudcd1, Nr5a1, Cenps, Ube2e2, Wac, Hp, Cdsn, Cox10, Foxk2, Cmss1, Eef1e1, H1f8, Nup35, Mix23, Gtf2e1, Bora, Setbp1, Rheb, Alkbh2,
Bcl3, Fam110b, Depdc5, Ppp1r10, Naa15, Ror1, B4galt1, Fxr1, Tra2a, KIF4A, Sarnp, Togaram1, Pask, Ankrd1, Dis3, Nop14, Gtf2h1, Snx16, Kdm2b, Tnfaip3, Mmp12, Cct4, Ythdc1, Sqstm1, Kpna3,
Nfkbia, Mdm2, Kmt5a, Maff, Dbf4, Saysd1, Slc9a1, Tbc1d20, Pou1f1, Tra2b, Btbd9, Rnd1, Rybp, Ruvbl1, Plcxd2, Dusp8, Zmynd19, Dnaja2, Pfdn4, Drg1, Numbl, Has1, Gadd45b, Hccs, Aebp2,
Nsmce2, Disp2, Supv3l1, Rsl1d1, Mast2, Qrsl1, Maea, Tmem130, Ska3, Chsy3, Lrrc28, St7l, Ptp4a1, Ythdf2, Fgf23, Tcf12, Serbp1, Fscn2, Gadd45gip1, Cavin3, Anxa2, Sltm, Oxgr1, Drd2, Dld,
Cdc20, Hspa8, Hspbap1, Cdk12, Ddias, Nsrp1, Ccar1, Faf2, Mmp20, Atg3, Mtrex, Scyl2, Traip, Plk2, Slc4a11, Eea1, Faf1, Babam2, Ipo9, Ywhae, Ndufa12, Zfp598, Inf2, Drd1, Cdc6,
Ppp2r2d, Spmip1, Ttc27, Itpkc, Zfr, Usp16, Gabarap, Polr2h, Eif5, Macrod2, Lif, Khdc4, Myef2, Scn11a, Rnf2, Zwilch, Uqcc2, S100a14, Naca, Pbdc1, Prpf38b, Ammecr1, Eno2, Yme1l1, Relb,
Nr4a3, Rtn4, Col11a2, Pcgf6, Adamts5, Klf16, Gstcd, Lig1, Thoc6, Oser1, Ube2z, Polb, Prpf3, Clk4, Gins2, Knl1, Tnfrsf12a, Dglucy, Rnf10, Spc25, Cacna1g, Septin7, Msh6, Tubb4b, Ddit4l,
Hsp90aa1, Abce1, Slx4ip, Terb1, Sesn2, Eif3d, Cxcl16, Sirt1, Pde4b, Myo15a, Cops5, Nasp, Lrrc49, Afg2a, Ltv1, Dars1, Slc4a1ap, Caprin1, Snx7, Mterf3, Slc12a4, Tnfrsf10b, Alg8, Zc2hc1b, Lad1,
Usp24, Mex3c, Brsk1, Ilf3, Rrp15, Coq10b, Hnrnpc, Tex30, Chchd1, Tyw5, Gnl3, Lsm2, Bbln, Isca2, Akap4, Hic1, Atr, Nrip3, Ola1, Eif2s1, Fam133b, Cul3, Cse1l, Pus1, Mdh2,
Thoc1, Il11, Glrx3, Atp4a, Vmp1, Acot9, Kif20b, Rps27l, Tmem82, Aloxe3, Stx11, Utp11, Ccin, Ttll2, Ash2l, Antxrl, Tgif2, Glod5, Ubxn4, Mak16, Fgf2, Mis18bp1, Col22a1, Tma16, S100a10,
Ppp4r2, Rhbdf2, Cox5a, Efr3b, Phlda3, Poc1a, Arhgef39, S100a11, Ankrd37, Farsb, H1f1, Slc23a3, Bpi, Gadd45g, Ppp6r3, Slc7a7, Srsf10, Zc3h15, Hells, Dlx2, Nfu1, Tex10, Mtx2, Diaph3, Wsb1,
Bok, Fsaf1, Nr1d2, Tubg1, Specc1, Rab3gap2, Gale, Prmt7, Brca1, Ajuba, Rnf111, Scfd1, Efcab3, Nol11, Mcm10, Rnft2, Kif23, Cpeb2, Nbn, Wdr43, Smyd2, Nrip1, Pawr, Crct1, Nfkb2,
Pcna, Sp3, Camk2d, Filip1l, Gtse1, U2surp, Trit1, Mindy3, Gnl2, Pcdha11, Wdr75, Eif3a, Nup98, Memo1, Dusp5, Cdkn1a, Cd70, Rrm1, Il3, Pak3, Retnlb, Tceal9, Lzic, Lgals1, Col5a2,
Dnph1, Ttc6, Cycs, Slc4a2, Cip2a, Cdc34, Hprt1, Slc19a2, Hcrtr1, Gfpt2, Suz12, Cul1, Kansl2, Skor1, Timm44, Ssb, Xpo5, Inka2, Ubr5, Pum1, Nkx3-1, Mrpl45, Rpp38, Pno1, Psma3,
Ufsp2, Nol8, Ifrd1, Lrrc8d, Fnip1, Stmn4, Slco5a1, Uba3, Trnp1, Cnbd2, Gfer, Nfyb, Gtpbp1, Mcm5, Homer1, Apex1, Gabpb1, Metap2, Tjap1, Nup188, Nup62, Icam1, Nup205, Dhps, Nop58,
Tpo, Npm1, Psors1c2, Ppp1r13l, Ndufb6, Ghrh, Parp3, Snw1, Papola, Kif5a, Kif20a, Eda2r, Ice2, Icam5, Arih2, Treh, Lgals3, Pde10a, Epha8, Ndufa2, Ppp1r15a, Pwwp3b, Srsf3, Tlk2, Selenoi,
Ubap1, Emp3, Thumpd3

Study: GSE199606
